FGFR3 FBS
Homo sapiens, Enrichr library LINCS L1000 Chem Pert Consensus Sigs

Set type: genes differentially expressed after treatment with a drug or compound
Resource: https://maayanlab.cloud/sigcom-lincs/#/Download

Up-regulated or higher (248):
ABCB1, ABCG1, ABLIM1, ACAA2, ACKR1, ADAT1, AHNAK2, AKIRIN1, ALOX5AP, ANG, ANK2, ANO10, ANOS1, ANXA3, ANXA5, AQP1, AQP3, AREG, ARG2, ARMCX2, ASAP2, ASF1A, AUTS2, BASP1, BCAT1,
BCL11B, BET1, BMP4, C5AR1, CAMSAP2, CCDC91, CD34, CD58, CDC42EP3, CDH5, CDH6, CDK2AP2, CFD, CGA, CISD1, CLDN10, CLDN5, CLEC5A, CLIC3, CLIC5, CNN2, CNR1, COLEC12, CUTA, CXADR,
CXCL14, CYFIP2, CYP24A1, CYTIP, DAXX, DDAH2, DEFA5, DHRS3, DIRAS3, DNAJB9, DOK5, ECI2, EEF1A2, EEF1E1, EGFL6, EGLN3, EGR1, EGR2, EGR3, EIF5A, EIF5B, ENO2, ENOPH1, ERGIC3, EVL,
F2RL1, F5, FABP4, FASTKD5, FBLN1, FCGBP, FGB, FGFR2, FGG, FLOT1, FOLR1, FOXF1, FRZB, FTH1, FXYD6, GAL, GALNT11, GDF15, GMFB, GNA15, GNAS, GPC4, GPR183, GPX3, GUCY1A1,
GULP1, GYPC, HBEGF, HEY1, HOPX, HOXB2, HSPA13, ID1, IER2, JAG1, JAM2, JCHAIN, KDELR3, KIAA0753, KRT10, KRT14, KRT17, KRT6A, LAGE3, LEPROTL1, LIMCH1, LMAN2L, LMO3, LOX, LRIG1,
LRRC17, LTBP3, LYRM1, MAL, MALL, ME1, MECOM, MET, MEX3C, MFAP4, MGLL, MMP19, MN1, MPDZ, MSLN, MUC16, MYH10, MZB1, MZT2A, NES, NLGN1, NOP10, NPTX2, NR3C1, NSFL1C,
NUPR1, NUSAP1, NXN, ODC1, OLR1, OSBPL10, P3H2, PCDH17, PCK2, PCNA, PDE1A, PDZK1, PDZK1IP1, PGM3, PHLDA1, PI3, PITX1, PKIG, PLAT, PLCE1, PLEKHA5, PNMA1, PODXL, POLR1D, PRAME,
PSMB5, PTCH1, PTGIS, PXDN, PYGL, PYROXD1, RAMP1, RASIP1, RBMX2, RBP1, REG1A, RELN, RGCC, RGS1, RGS5, RNASE1, RNF11, RPS4Y1, RPS6KA2, RWDD2A, S100A2, S100A7, SCD, SCNN1A, SDF2L1,
SEL1L3, SERPINB6, SHB, SIRAL2, SLC1A1, SLC2A1, SLC38A1, SLC7A11, SORBS3, SORL1, SOSTDC1, SOX11, SPAG4, SPATS2L, SPRR1A, SPRR1B, SPRR3, SPRY1, SPRY4, SSR2, SSR4, SST, SULT1C2, SYT17, TCF21,
TDP2, TFPI, TFPI2, TIMM17B, TIMM22, TIMP4, TMCC1, TMEM223, TMEM45A, TNFAIP6, TNFAIP8, TOX, TRIB1, TSC22D1, TSC22D3, TSPAN12, TULP3, TWSG1, TXNDC9, TYRP1, VWF, YWHAB, ZNHIT1

Down-regulated or lower (240):
ACP5, ACTR2, ADGRG1, AIMP2, AKR1C1, AKR1C2, AKR1C3, AKR1C4, ALAD, APOBEC3B, ATP2A2, ATP2C1, BCL6, BICD2, CA2, CAB39, CADM1, CALML5, CAMK2N1, CAPN3, CASP1, CASP3, CAT, CCNB2, CCNE2,
CD55, CD74, CDC20, CEBPB, CEBPD, CES1, CHST1, CILP, CITED2, CKMT2, CKS2, CLDN3, CLDN4, CLPX, CNN3, COL4A5, CRISP3, CST3, CTPS1, CTSS, CTSZ, CXCL10, CXCL11, CXCL12, CXCL9,
CYP4F3, DAZAP2, DDX42, DHRS2, DLX2, DMAC2L, DNAJC15, DPYD, E2F8, EFHD1, EIF3B, EIF4G3, ENPP2, EPHX1, EPS8, ERAP2, ERP44, FHOD3, FZD7, G0S2, GABRP, GADD45B, GALC, GALNT12, GAS1,
GAS2, GBE1, GBP1, GCLC, GGH, GPNMB, GPSM2, GREB1, GSAP, GSN, GSTM3, GZMB, HACD1, HACD3, HLA-B, HLA-C, HLA-DQB1, HLA-E, HLA-F, HLA-G, HNRNPM, HPRT1, HPSE, HSD17B11, HSPA1A,
HSPA6, IDI1, IER5, IFI16, IFI27, IFI35, IFI44, IFRD2, IGFBP5, INAVA, IRF1, IRS2, IRX5, JUN, KAZN, KDM6A, KLF9, KLHL9, KPNA2, KYNU, LAPTM4B, LGALS2, LGALS3BP, LGR4, LY6E,
LYST, MAFB, MAGED1, MAOB, MAPKAPK5, MBD2, MCOLN1, MEST, MGAM, MICALL2, MMP1, MMP12, MMP7, MS4A1, MT1E, MT1F, MT1G, MT1H, MT1X, MT2A, MTA1, MYB, MYBPC1, MYH2, NADK,
NAMPT, NCALD, NOL11, NOTCH2NLA, NPRL2, NR1D2, NR2F6, NRIP3, NTRK2, NUP107, OAS2, OAS3, OPN3, PCP4, PDK4, PDZRN3, PEG10, PHKA1, PIEZO1, PLA2G4A, PLAAT4, PLSCR1, PPIC, PPIF, PRPF4,
PSMB10, PSMB8, PSMB9, PTER, PYCARD, RAB5C, RER1, RFK, RFX5, RHOB, RNH1, RNPS1, RPA3, RRP12, RRS1, SCARB2, SCML1, SCPEP1, SCRN1, SERPINA1, SGCE, SH3GLB2, SIK1, SLC16A1, SLC19A2,
SLC25A13, SLC31A2, SLC39A8, SLC6A14, SLC9D1, SNAI2, SNRNP70, SOX10, SPRY2, STAR, STAT1, SUN1, SUPV3L1, TAP1, TBC1D15, TFAP2C, TLK2, TMEM164, TNC, TNFAIP2, TNFAIP3, TOX3, TRAM1, TSPAN7, TSPYL5,
UBA7, UBE2C, UBE2L6, USP3, VDAC1, VEGFA, VPS13C, WASF3, WASL, XYLT1, YBX3, YES1, ZDHHC4, ZFAND5, ZZEF1
